Fulvestrant_HS-578T
Homo sapiens, Harmonizome dataset Tahoe Therapeutics Tahoe 100M Perturbation Atlas

Fulvestrant perturbation in HS-578T cell line (Tahoe Therapeutics)

Set type: drug perturbation
Association: gene-drug perturbation associations by differential expression of gene following drug perturbation
Measurement: gene expression by RNA-seq

Increased expression (100):
COL6A3, COL1A1, HSPA5, ATP13A3, TRIO, TM4SF1, COL1A2, ITGA5, ITGB1, STC1, ELL2, KMT2E, TFPI, POSTN, ITGA2, PTK2, ZNF292, DPYSL3, MTSS1, SPAG9, USP3, MYH9, WWTR1, CANX, RNF145,
RLF, RERE, KLF7, LOXL2, HAS2, CALU, UBR5, HIF1A, ANTXR2, COL4A1, YWHAZ, LAMC1, CLIC4, FOXJ3, PTMA, SETD5, DLG1, COL7A1, EXT1, COL5A1, SQLE, HNRNPU, NPEPPS, ZFAND3, P4HA2,
PPP2R2A, SMAD3, ACSL3, MICAL2, COL3A1, QKI, RAB6A, MT1X, MED13L, KLF6, AP3B1, SIPA1L3, MRTFA, DYRK1A, MBOAT2, WRN, RASA2, RAD21, SRPK2, CAMTA1, APP, ICAM1, PTPN12, TSC22D2, CSDE1,
ANKRD28, LAMB1, GSK3B, ARHGAP29, ZNF148, TOP2A, PPFIBP1, SGIP1, UBE2G1, SPIRE1, PTP4A2, AKT3, KHDRBS1, SBF2, HMGA2, PDE10A, ANLN, ESYT2, MKLN1, SMYD3, PLOD2, MAP1B, FXR1, ELF2, COG5

Decreased expression (100):
- GAPDH (glyceraldehyde-3-phosphate dehydrogenase)
- IGFBP3 (insulin like growth factor binding protein 3)
- NDRG1 (N-myc downstream regulated 1)
- TIMP3 (TIMP metallopeptidase inhibitor 3)
- TGFBI (transforming growth factor beta induced)
- CXCL8 (C-X-C motif chemokine ligand 8)
- FTH1 (ferritin heavy chain 1)
- RBMS3 (RNA binding motif single stranded interacting protein 3)
- LDHA (lactate dehydrogenase A)
- SQSTM1 (sequestosome 1)
- SEMA5A (semaphorin 5A)
- ACTG1 (actin gamma 1)
- EGR1 (early growth response 1)
- ZSWIM6 (zinc finger SWIM-type containing 6)
- RPS8 (ribosomal protein S8)
- HDAC9 (histone deacetylase 9)
- ZC3HAV1 (zinc finger CCCH-type containing, antiviral 1)
- GBE1 (1,4-alpha-glucan branching enzyme 1)
- ENO1 (enolase 1)
- RPL12 (ribosomal protein L12)
- NALF1 (NALCN channel auxiliary factor 1)
- POTEF (POTE ankyrin domain family member F)
- IL6ST (interleukin 6 cytokine family signal transducer)
- IFI6 (interferon alpha inducible protein 6)
- CNTN5 (contactin 5)
- SOD2 (superoxide dismutase 2)
- FNDC3B (fibronectin type III domain containing 3B)
- HSP90AA1 (heat shock protein 90 alpha family class A member 1)
- RPL19 (ribosomal protein L19)
- RACK1 (receptor for activated C kinase 1)
- GOLGB1 (golgin B1)
- ZBTB20 (zinc finger and BTB domain containing 20)
- RPLP0 (ribosomal protein lateral stalk subunit P0)
- F3 (coagulation factor III, tissue factor)
- CA12 (carbonic anhydrase 12)
- YBX1 (Y-box binding protein 1)
- MARCKS (myristoylated alanine rich protein kinase C substrate)
- RPL30 (ribosomal protein L30)
- PHLDA1 (pleckstrin homology like domain family A member 1)
- IL6 (interleukin 6)
- RPS20 (ribosomal protein S20)
- CDH13 (cadherin 13)
- PRELID2 (PRELI domain containing 2)
- RAB7A (RAB7A, member RAS oncogene family)
- RPS2 (ribosomal protein S2)
- VIM (vimentin)
- PKM (pyruvate kinase M1/2)
- SPOCK1 (SPARC (osteonectin), cwcv and kazal like domains proteoglycan 1)
- LGALS1 (galectin 1)
- HMGA1 (high mobility group AT-hook 1)
- ALCAM (activated leukocyte cell adhesion molecule)
- TMSB10 (thymosin beta 10)
- MAGI2 (membrane associated guanylate kinase, WW and PDZ domain containing 2)
- RPL11 (ribosomal protein L11)
- RPL23 (ribosomal protein L23)
- TPI1 (triosephosphate isomerase 1)
- CYB5R3 (cytochrome b5 reductase 3)
- STAT1 (signal transducer and activator of transcription 1)
- TENT5A (terminal nucleotidyltransferase 5A)
- ABL2 (ABL proto-oncogene 2, non-receptor tyrosine kinase)
- NEK10 (NIMA related kinase 10)
- ZFPM2 (zinc finger protein, FOG family member 2)
- ATXN1 (ataxin 1)
- RPL37A (ribosomal protein L37a)
- CAV1 (caveolin 1)
- RPS6 (ribosomal protein S6)
- ADAMTS6 (ADAM metallopeptidase with thrombospondin type 1 motif 6)
- PSD3 (pleckstrin and Sec7 domain containing 3)
- RND3 (Rho family GTPase 3)
- PGM3 (phosphoglucomutase 3)
- EXOC4 (exocyst complex component 4)
- INHBA (inhibin subunit beta A)
- NAV1 (neuron navigator 1)
- IFIT3 (interferon induced protein with tetratricopeptide repeats 3)
- TNFAIP3 (TNF alpha induced protein 3)
- SPARC (secreted protein acidic and cysteine rich)
- ABI3BP (ABI family member 3 binding protein)
- RPS19 (ribosomal protein S19)
- AKR1B1 (aldo-keto reductase family 1 member B)
- RPL9 (ribosomal protein L9)
- RPS16 (ribosomal protein S16)
- B4GALT1 (beta-1,4-galactosyltransferase 1)
- LOC112694756 (uncharaterized LOC112694756)
- HM13 (histocompatibility minor 13)
- IFI16 (interferon gamma inducible protein 16)
- VCAN (versican)
- ANO10 (anoctamin 10)
- RPL7 (ribosomal protein L7)
- ENO2 (enolase 2)
- PLSCR1 (phospholipid scramblase 1)
- NCOR2 (nuclear receptor corepressor 2)
- FER (FER tyrosine kinase)
- MAML2 (mastermind like transcriptional coactivator 2)
- RIGI (RNA sensor RIG-I)
- RPS27A (ribosomal protein S27a)
- RPL26 (ribosomal protein L26)
- EEF2 (eukaryotic translation elongation factor 2)
- DPYSL2 (dihydropyrimidinase like 2)
- PARP14 (poly(ADP-ribose) polymerase family member 14)
- SPDYA (speedy/RINGO cell cycle regulator family member A)
